Organism: Homo sapiens
Source: Enrichr library LINCS L1000 Chem Pert Consensus Sigs
Set type: genes differentially expressed after treatment with a drug or compound
Resource: https://maayanlab.cloud/sigcom-lincs/#/Download

Up-regulated or higher (245):
SNAP23, KLK11, TDG, PTX3, HOXB6, ID4, KRT7, PRDX4, GSTM3, CCNG1, HLTF, ATP1B3, GATM, ENOPH1, CEBPA, ABCA8, MT1H, ACSL1, IGFBP4, PALMD, KCNJ16, ADH1B, CYTL1, RASGRP3, RPS6KA2,
FTO, LAMA2, TAGLN, GTF3A, MGLL, NFIB, HAL, TBXAS1, ACAA2, CNIH1, SCGB2A2, COL4A3, RND3, PDZK1, SGCE, TACSTD2, SGCB, HOXC6, GPR171, RHOBTB1, GRAMD2B, MET, CPM, CCNB2, WWC1,
NEBL, ADAMTS1, INPP4B, STC2, TRIP6, ANXA4, GULP1, GRWD1, HSPB8, BAD, VLDLR, FGFR2, LRRN3, LRRC8D, GALC, LIMS1, TP53, CLU, HOPX, HOXB2, CHAC1, ANXA3, LACTB2, PDGFRA, DMAC2L,
LRRC17, MT2A, HTATIP2, NRN1, ADGRL4, BTBD3, EN1, CD302, NR3C1, AREG, CETN3, PLAAT3, TBC1D16, BICC1, SOX10, MLF1, SLC16A5, MT1F, PLIN2, GOLT1B, FZD6, RBM47, EGR3, RBM3, LDOC1,
PEBP1, ZMYM2, GPRC5B, TCIM, LSM6, GPM6A, PHGDH, HSBP1, EXOSC8, WWTR1, METTL9, SLC7A1, BASP1, IL13RA2, GIMAP6, TM4SF1, ID3, OXTR, HEY1, NID1, CXCL13, WIF1, CDK2AP1, PDZRN3, MS4A4A,
CEP170, DLC1, GGH, PER1, ADIPOQ, SORL1, CCL21, DCXR, DEFB1, MATN2, PTP4A1, NAMPT, CKS2, PEG10, ASNS, WTAP, TLR4, VTCN1, TFPI2, GJA1, GALNT1, GPX3, MT1E, PDGFD, SPATA20,
SLC39A8, RASL11B, CCNB1IP1, ZIC1, KDR, NEFH, INHBB, MYC, NAV2, CTH, MT1X, ELF5, TMX4, SRPX, TRAPPC6A, QKI, JCHAIN, NME4, GMFB, BCL2A1, GRB14, SOHLH2, KYAT3, CHPT1, HLF,
NFKBIB, PON2, TYRP1, RASSF2, SOS2, TIMM9, GPX7, GABRP, CKS1B, CDO1, ARG1, STUB1, NCALD, ARHGAP29, TGIF1, CEP57, G0S2, ADAMTS5, PLK2, VAPA, PRSS8, SGK1, EMID1, DRAM1, NTRK2,
AMOTL2, FMO2, MAP7, RBBP8, WLS, PDZD8, ATP8A1, TWIST1, LY75, RNF138, RBP4, EDN3, PEX2, STAT5B, KLK10, FERMT2, EDNRB, CD55, ATG3, SLC47A1, VCAN, JAM2, BEX1, PXDC1, LAPTM4B,
CRYAB, LXN, SMS, EDN1, WASHC4, SLURP1, WSB2, NNMT, ASCL1, CTSG, TIMP2, ID2, SMARCA2, SNX5, CPB1, PTGER2, F2RL1, SIRPA, ATF3, FBLN5

Down-regulated or lower (245):
A2M, ABCC4, ABCC5, ABHD17A, ABHD2, ABHD6, ACACA, ACO2, ACOX2, ACSL3, ACSL5, ACTG2, ADAP1, AEBP1, AGO3, AGR2, AK4, AKR1B10, AKR1C1, AKR1C2, AKR1C3, AKR7A2, APBB2, APEH, AQP3,
ARHGAP32, ASPN, ASS1, ATP2B4, BCHE, BIK, C1R, C1S, C2CD5, C3, CAPN2, CCNB1, CD9, CDK12, CEACAM7, CEMIP, CHN2, CHST1, CHST2, CILP, CKB, CLIP3, CLK4, CLTB, COL11A1,
COL1A1, COL1A2, COL4A5, COL4A6, COL6A2, COL6A3, COMP, COPS7A, COQ8A, COX6A1, CRELD2, CX3CR1, CXADR, CYB561, DAPK1, DBI, DENND1B, DES, DFFB, DHCR24, DHCR7, DHRS2, DHX30, DIPK1A, EDRF1,
EFNB2, EIF4G1, EIF5B, EML3, ENO2, EPHX1, EXT1, FADS1, FADS3, FAM162A, FCGBP, FGFBP1, FGL2, FH, FKBP1B, FLNB, FMO5, FN1, FRY, FXYD3, GALNT12, GALNT6, GALNT7, GAS6, GLG1,
GOLGA8A, GPATCH2, GPATCH8, GPR88, GPRASP1, GPRC5A, GPX2, HLA-DQA1, HMG20B, HMGCS1, HSD17B11, HSD17B6, HSPA5, ICAM1, IFRD2, IGFBP2, IL7R, INHBA, INPP4A, ISOC1, ITGA6, ITGB4, ITM2C, JUP, KCNJ15,
KCNS3, KDM3A, KIAA0753, KIAA0930, KRT13, KRT20, LRP12, LSS, LTB, LTBP3, LTF, LYZ, MANF, MAOA, MAST3, MED1, MEIS2, MKI67, MKNK1, MMP11, MMP9, MN1, MST1R, MTMR11, MUC5B,
MX1, MYH11, NANS, NAT1, NCAM1, NDRG1, NKX3-1, NOTCH1, NPRL2, NRGN, OLFML2A, PCSK5, PFKM, PITX1, PLAT, PLAU, PLEKHA5, PLEKHM1, PLN, PLXNA2, PPP1R3C, PRKCB, PRODH, PSMD1, PSMD3,
PTGER4, PTGS1, PTGS2, PTP4A3, RAB31, RAC2, RAMP1, REEP1, RNH1, ROGDI, RRP8, RTN1, S100A8, SCAND1, SCD, SCG2, SCUBE2, SDF2L1, SELENBP1, SERPINF1, SERPINI1, SFRP4, SLC35D1, SLC37A4, SLC4A4,
SLCO3A1, SLIT2, SMTN, SNTB2, SNX7, SORBS1, SPINK1, SPOCK1, SPRY1, SRSF1, ST6GAL1, STEAP3, STIMATE, SULF1, SULT1A1, SULT1A2, SVIL, TENM1, TFF3, TGFB1, TGFBI, TGFBR2, TGM2, TIAM1, TIMP3,
TKTL1, TM9SF3, TMT1A, TOMM34, TOR1B, TP53BP2, TRAPPC3, TRIB2, TRPM4, TSPAN7, TUBB2A, TXNDC9, TXNIP, U2AF1, VCAM1, WNT5A, WT1, XAF1, ZNF586, ZRSR2

Gene set: Artemisinin
